CRCGN016_MCF10A.WT.HP_24H:L20
Homo sapiens, Harmonizome dataset Carcinogenome Chemical Perturbation Carcinogenicity Signatures

atrazine 33.32 um perturbation at 24 h in MCF10A.WT.HP (Carcinogenome)

Set type: small molecule perturbation
Association: gene-small molecule perturbation associations by differential expression of gene following small molecule perturbation
Measurement: gene expression by L1000 assay

Increased expression (19):
- ABHD6 (abhydrolase domain containing 6, acylglycerol lipase)
- CARMIL1 (capping protein regulator and myosin 1 linker 1)
- SPAG4 (sperm associated antigen 4)
- MAMLD1 (mastermind like domain containing 1)
- ADGRE5 (adhesion G protein-coupled receptor E5)
- RSF1 (remodeling and spacing factor 1)
- APBB2 (amyloid beta precursor protein binding family B member 2)
- THAP12 (THAP domain containing 12)
- AAMDC (adipogenesis associated Mth938 domain containing)
- HERC6 (HECT and RLD domain containing E3 ubiquitin protein ligase family member 6)
- CLNS1A (chloride nucleotide-sensitive channel 1A)
- ALG8 (ALG8 alpha-1,3-glucosyltransferase)
- ABCC5 (ATP binding cassette subfamily C member 5)
- ADO (2-aminoethanethiol dioxygenase)
- SLC46A3 (solute carrier family 46 member 3)
- TIMM17B (translocase of inner mitochondrial membrane 17B)
- CNRIP1 (cannabinoid receptor interacting protein 1)
- ATF7IP2 (activating transcription factor 7 interacting protein 2)
- EMSY (EMSY transcriptional repressor, BRCA2 interacting)

Decreased expression (12):
ITFG1, DHRS7, CD58, TLCD3A, RPF1, TLE1, HTRA1, ARPP19, HMG20B, TENT4A, CASD1, RXYLT1
